BRD-A45498368_WYE-125132_BT20_24_h_3.33_um
Homo sapiens, Harmonizome dataset LINCS L1000 CMAP Signatures of Differentially Expressed Genes for Small Molecules

Set type: small molecule perturbation
Association: gene-small molecule associations by differential expression of gene following small molecule perturbation
Measurement: gene expression by L1000 assay

Increased expression (118):
- 1060P11.3
- ABHD4 (abhydrolase domain containing 4, N-acyl phospholipase B)
- AGTR1 (angiotensin II receptor type 1)
- AHNAK2 (AHNAK nucleoprotein 2)
- ARG1 (arginase 1)
- ARMCX1 (armadillo repeat containing X-linked 1)
- ATP6V1G1 (ATPase H+ transporting V1 subunit G1)
- BACE2 (beta-secretase 2)
- BAZ2B (bromodomain adjacent to zinc finger domain 2B)
- BRD8 (bromodomain containing 8)
- BTG1 (BTG anti-proliferation factor 1)
- C1QA (complement C1q A chain)
- C1QB (complement C1q B chain)
- CALCOCO1 (calcium binding and coiled-coil domain 1)
- CAMLG (calcium modulating ligand)
- CBLB (Cbl proto-oncogene B)
- CCNG2 (cyclin G2)
- CD55 (CD55 molecule (Cromer blood group))
- CD99 (CD99 molecule (Xg blood group))
- CDK19 (cyclin dependent kinase 19)
- CDKN1B (cyclin dependent kinase inhibitor 1B)
- CDKN1C (cyclin dependent kinase inhibitor 1C)
- CHI3L1 (chitinase 3 like 1)
- COL18A1 (collagen type XVIII alpha 1 chain)
- CSF1R (colony stimulating factor 1 receptor)
- CTSB (cathepsin B)
- CYTH1 (cytohesin 1)
- DDX3Y (DEAD-box helicase 3 Y-linked)
- DNAJB2 (DnaJ heat shock protein family (Hsp40) member B2)
- ECHDC2 (enoyl-CoA hydratase domain containing 2)
- ENPP2 (ectonucleotide pyrophosphatase/phosphodiesterase 2)
- EPHB2 (EPH receptor B2)
- ERBB3 (erb-b2 receptor tyrosine kinase 3)
- ERBB4 (erb-b2 receptor tyrosine kinase 4)
- F13A1 (coagulation factor XIII A chain)
- FOLR1 (folate receptor alpha)
- FOXO4 (forkhead box O4)
- GADD45B (growth arrest and DNA damage inducible beta)
- GAS6 (growth arrest specific 6)
- GCC2 (GRIP and coiled-coil domain containing 2)
- GDF15 (growth differentiation factor 15)
- GPR137B (G protein-coupled receptor 137B)
- GRN (granulin precursor)
- GSN (gelsolin)
- H1-0 (H1.0 linker histone)
- H2AC6 (H2A clustered histone 6)
- H2BC5 (H2B clustered histone 5)
- HBP1 (HMG-box transcription factor 1)
- HCLS1 (hematopoietic cell-specific Lyn substrate 1)
- HLA-DPA1 (major histocompatibility complex, class II, DP alpha 1)
- HMOX1 (heme oxygenase 1)
- HSPA1A (heat shock protein family A (Hsp70) member 1A)
- IFITM1 (interferon induced transmembrane protein 1)
- IGFBP7 (insulin like growth factor binding protein 7)
- IL6ST (interleukin 6 cytokine family signal transducer)
- INSR (insulin receptor)
- IRS2 (insulin receptor substrate 2)
- ITPR2 (inositol 1,4,5-trisphosphate receptor type 2)
- JADE2 (jade family PHD finger 2)
- JMJD1C (jumonji domain containing 1C)
- KLHDC2 (kelch domain containing 2)
- KLHL21 (kelch like family member 21)
- LAMP2 (lysosome associated membrane protein 2)
- LAPTM5 (lysosomal protein transmembrane 5)
- LEPROT (leptin receptor overlapping transcript)
- LGALS8 (galectin 8)
- LMBRD1 (LMBR1 domain containing 1)
- LRP10 (LDL receptor related protein 10)
- LXN (latexin)
- MAFF (MAF bZIP transcription factor F)
- MKNK2 (MAPK interacting serine/threonine kinase 2)
- MT1F (metallothionein 1F)
- MT1G (metallothionein 1G)
- MT1H (metallothionein 1H)
- MT1HL1 (metallothionein 1H like 1)
- MTSS1 (MTSS I-BAR domain containing 1)
- MVP (major vault protein)
- N4BP2L1 (NEDD4 binding protein 2 like 1)
- NBR1 (NBR1 autophagy cargo receptor)
- NEBL (nebulette)
- NMRK1 (nicotinamide riboside kinase 1)
- NOP53 (NOP53 ribosome biogenesis factor)
- NOS3 (nitric oxide synthase 3)
- OPTN (optineurin)
- PBXIP1 (PBX homeobox interacting protein 1)
- PLEKHA5 (pleckstrin homology domain containing A5)
- PLPP3 (phospholipid phosphatase 3)
- PLXNB2 (plexin B2)
- PNKP (polynucleotide kinase 3'-phosphatase)
- PSAP (prosaposin)
- RHOBTB3 (Rho related BTB domain containing 3)
- RND3 (Rho family GTPase 3)
- RPS27L (ribosomal protein S27 like)
- RPS4Y1 (ribosomal protein S4 Y-linked 1)
- RRAGC (Ras related GTP binding C)
- RTN2 (reticulon 2)
- SAMSN1 (SAM domain, SH3 domain and nuclear localization signals 1)
- SELENOP (selenoprotein P)
- SEMA4C (semaphorin 4C)
- SERPINE1 (serpin family E member 1)
- SLC19A2 (solute carrier family 19 member 2)
- SMAD3 (SMAD family member 3)
- SORL1 (sortilin related receptor 1)
- SOX4 (SRY-box transcription factor 4)
- SQSTM1 (sequestosome 1)
- SRGN (serglycin)
- STAT6 (signal transducer and activator of transcription 6)
- TGFBI (transforming growth factor beta induced)
- TGM2 (transglutaminase 2)
- TIMP2 (TIMP metallopeptidase inhibitor 2)
- TMEM59 (transmembrane protein 59)
- TPP1 (tripeptidyl peptidase 1)
- TSPAN4 (tetraspanin 4)
- TWIST1 (twist family bHLH transcription factor 1)
- VAT1 (vesicle amine transport 1)
- VPS13C (vacuolar protein sorting 13 homolog C)
- WDTC1 (WD and tetratricopeptide repeats 1)
- YPEL5 (yippee like 5)

Decreased expression (112):
TGFA, MYBL1, NME1, AK2, FEN1, RANBP1, XIST, CCT2, MCM3, GSTM3, CD36, WDR77, TOX3, NVL, ODC1, RFC4, IGHD, AGR2, SLPI, ICMT, TFRC, VDAC3, PYCR1, AKR1C2, AKR1C3,
CRLF1, GINS1, AKR1B10, PCNA, TRIP13, GINS2, LGALS2, BAMBI, EBP, HK2, SPRR3, LIMCH1, SCD, CA12, CSE1L, MCAM, NUP93, PPP1R3C, TRD, SNRNP25, UCHL3, SFN, CA2, MCM7, GALNT3,
GAL, IGFBP5, CDC25A, AKR1C1, S100A7, IFRD2, TMEM45A, PGM1, RFC5, MCM10, HSPA8, TLCD3A, TUBG1, GGCT, FABP4, FABP5, GSTA1, TYMS, CYCS, TUBB2A, TIMELESS, PGK1, GPI, HPRT1, MALL,
KRT17, MRPL12, CSTA, ENAH, MTCH2, CYB561, TUBB6, DTL, ZWINT, ID1, SRM, IMPA2, PLOD2, DLD, SDF2L1, AMMECR1, NOP56, TRDV3, PPARG, LRRC59, CDC45, FAH, CDC6, RFC3, CYB5A,
SKP2, BNIP3, ACAT2, PAICS, AK4, PNP, H4C3, KRT6B, MYBL2, RRM2, BZW2, ENO1
